# Fingolimod (hydrochloride)_BT-474

Organism: Homo sapiens
Source: Harmonizome dataset Tahoe Therapeutics Tahoe 100M Perturbation Atlas
Set type: drug perturbation
Association: gene-drug perturbation associations by differential expression of gene following drug perturbation
Measurement: gene expression by RNA-seq

Fingolimod (hydrochloride) perturbation in BT-474 cell line (Tahoe Therapeutics)

Increased expression (100):
ZMYND8, CLTC, FBXL20, NCOA3, NDRG1, HSP90AB1, DSPP, HSP90AA1, GAPDH, ASPH, P4HA1, SERPINA3, YWHAZ, HSP90B1, ITCH, KMT2C, TOM1L1, SET, HNRNPA2B1, VEGFA, CEP250, LDHA, GPRC5A, ENO1, HMGCS1,
ACTG1, EGFR, ERO1A, APLP2, BBX, LASP1, ESYT2, KDM2A, SBF2, GOLGB1, ANKRD12, CANX, ITGA2, TPM3, TMEM123, ABCC3, GRB10, TPD52, HNRNPU, STAU1, PTMA, FOXO3, PKM, HNRNPC, PABPC1,
YWHAB, KDM5B, PGK1, VMP1, PRELID2, MYH9, ACSS2, IQGAP1, YEATS2, EZR, ZNF292, ITGA3, BZW1, HSPA8, WASL, USO1, APP, BNIP3L, RPS6KA3, P4HB, ITGB1, KDM7A, PPP2R2A, NUCKS1, ZFP36L1,
LIMCH1, POTEF, CTNNA1, SEMA3C, TMEM165, LPP, CCNY, KTN1, MMP24OS, TSC22D2, YAP1, UBC, TOP6BL, SMG1, CSNK1A1, UBR5, ADARB1, NIBAN2, LUC7L3, ZC3H11A, HSPD1, WSB1, UGCG, FAM13A, SYNE2

Decreased expression (100):
- CATSPERB (catsper channel auxiliary subunit beta)
- NTN4 (netrin 4)
- ACACA (acetyl-CoA carboxylase alpha)
- NEDD4L (NEDD4 like E3 ubiquitin protein ligase)
- CYP1B1 (cytochrome P450 family 1 subfamily B member 1)
- THSD4 (thrombospondin type 1 domain containing 4)
- TRPS1 (transcriptional repressor GATA binding 1)
- DNAH14 (dynein axonemal heavy chain 14)
- ENAH (ENAH actin regulator)
- RPL23 (ribosomal protein L23)
- FASN (fatty acid synthase)
- PTPRK (protein tyrosine phosphatase receptor type K)
- IL1RAPL2 (interleukin 1 receptor accessory protein like 2)
- EXT1 (exostosin glycosyltransferase 1)
- SP100 (SP100 nuclear body protein)
- GRHL1 (grainyhead like transcription factor 1)
- SPTSSA (serine palmitoyltransferase small subunit A)
- S100A8 (S100 calcium binding protein A8)
- GULP1 (GULP PTB domain containing engulfment adaptor 1)
- TCEA2 (transcription elongation factor A2)
- CDK12 (cyclin dependent kinase 12)
- ERBB2 (erb-b2 receptor tyrosine kinase 2)
- PMP22 (peripheral myelin protein 22)
- GLCCI1 (glucocorticoid induced 1)
- HMGB1 (high mobility group box 1)
- GALNT10 (polypeptide N-acetylgalactosaminyltransferase 10)
- SLC7A2 (solute carrier family 7 member 2)
- CREB5 (cAMP responsive element binding protein 5)
- KLF6 (KLF transcription factor 6)
- KAZN (kazrin, periplakin interacting protein)
- PLCB1 (phospholipase C beta 1)
- OLA1 (Obg like ATPase 1)
- SLC24A3 (solute carrier family 24 member 3)
- MAP7 (microtubule associated protein 7)
- PSMD3 (proteasome 26S subunit, non-ATPase 3)
- RPL9 (ribosomal protein L9)
- RPS12 (ribosomal protein S12)
- BLZF1 (basic leucine zipper nuclear factor 1)
- HSPA5 (heat shock protein family A (Hsp70) member 5)
- ZNFX1 (zinc finger NFX1-type containing 1)
- NRP1 (neuropilin 1)
- WDR43 (WD repeat domain 43)
- ALCAM (activated leukocyte cell adhesion molecule)
- RAB1B (RAB1B, member RAS oncogene family)
- RPS8 (ribosomal protein S8)
- WWOX (WW domain containing oxidoreductase)
- STAT2 (signal transducer and activator of transcription 2)
- MARCKS (myristoylated alanine rich protein kinase C substrate)
- INPP4B (inositol polyphosphate-4-phosphatase type II B)
- NAPG (NSF attachment protein gamma)
- RIMS2 (regulating synaptic membrane exocytosis 2)
- CADM2 (cell adhesion molecule 2)
- CADPS2 (calcium dependent secretion activator 2)
- RPL35A (ribosomal protein L35a)
- NCOA7 (nuclear receptor coactivator 7)
- EFNA5 (ephrin A5)
- NREP (neuronal regeneration related protein)
- S100P (S100 calcium binding protein P)
- SLC7A1 (solute carrier family 7 member 1)
- CUX1 (cut like homeobox 1)
- ZNF407 (zinc finger protein 407)
- TM9SF3 (transmembrane 9 superfamily member 3)
- PLSCR1 (phospholipid scramblase 1)
- PRXL2A (peroxiredoxin like 2A)
- ITFG1 (integrin alpha FG-GAP repeat containing 1)
- SRGAP1 (SLIT-ROBO Rho GTPase activating protein 1)
- TRIM5 (tripartite motif containing 5)
- TP53INP2 (tumor protein p53 inducible nuclear protein 2)
- SIK3 (SIK family kinase 3)
- BICDL1 (BICD family like cargo adaptor 1)
- CCDC59 (coiled-coil domain containing 59)
- MYL12B (myosin light chain 12B)
- TBL1X (transducin beta like 1 X-linked)
- XRN2 (5'-3' exoribonuclease 2)
- GPCPD1 (glycerophosphocholine phosphodiesterase 1)
- VPS54 (VPS54 subunit of GARP complex)
- RHOB (ras homolog family member B)
- EIF3H (eukaryotic translation initiation factor 3 subunit H)
- TPT1 (tumor protein, translationally-controlled 1)
- TTC6 (tetratricopeptide repeat domain 6)
- MON2 (MON2 regulator of endosome-to-Golgi trafficking)
- STAC2 (SH3 and cysteine rich domain 2)
- SMURF1 (SMAD specific E3 ubiquitin protein ligase 1)
- DDX60L (DExD/H-box 60 like)
- SPATA13 (spermatogenesis associated 13)
- MKLN1 (muskelin 1)
- TIGAR (TP53 induced glycolysis regulatory phosphatase)
- CREBBP (CREB binding lysine acetyltransferase)
- FDPS (farnesyl diphosphate synthase)
- FBXW11 (F-box and WD repeat domain containing 11)
- PHF14 (PHD finger protein 14)
- CLIP1 (CAP-Gly domain containing linker protein 1)
- NKD1 (NKD inhibitor of Wnt signaling pathway 1)
- RBPMS (RNA binding protein, mRNA processing factor)
- SHLD1 (shieldin complex subunit 1)
- NFKB1 (nuclear factor kappa B subunit 1)
- RUNX2 (RUNX family transcription factor 2)
- ITGB5 (integrin subunit beta 5)
- DDIT3 (DNA damage inducible transcript 3)
- PSMC1 (proteasome 26S subunit, ATPase 1)
